LJP006 HCC515 24H-GDC-0941-0.37
Homo sapiens, Enrichr library LINCS L1000 Chem Pert

Set type: genes differentially expressed after treatment with a drug or compound
Resource: https://clue.io/

Up-regulated or higher (46):
DNAJC15 KRT23 SCPEP1 FN1 PIK3IP1 BASP1 CD44 BCL6 LEPROT PROM1 MVP TPP1 CRIP1 NNMT TRIM22 FOXO4 TIMP1 WDTC1 CDC45 PPL FXYD3 MTSS1 LRP10 TM4SF1 TSPAN4
CLDN10 MAGED1 CD81 SCNN1A NTS PAM WDR13 ALDH3A1 NUPR1 SPP1 TSC22D3 VCAN MYO5C IARS2 PAWR ANXA2 CST1 TCTA FXYD2 SYT1 AHNAK

Down-regulated or lower (37):
PKIA, STK10, ARL4C, ZEB2, CCND1, IGFBP3, RCAN2, COL1A1, TPSAB1, CA1, NR2F1, LPL, PLOD2, GPER1, SPARCL1, PPP1R3C, AK4, ELN, TUBA4A, FABP7, SEMA3C, GBP1, EREG, TNC, COL6A2,
RRM2, MFAP4, TPSB2, S100B, COL5A1, ITM2A, EPB41L3, PGK1, FOSL1, CCNF, PLA2G2A, LTF
